Organism: Homo sapiens
Source: PTMsigDB
Category: sites that change under a treatment, curated by PhosphoSitePlus

Proteins with sites that go up (4):
- ADRB2 (adrenoceptor beta 2): S355 up; S356 up; PMID 14722251, 11040066, 16980556, 14691047
- MAPK1 (mitogen-activated protein kinase 1): T185 up; Y187 up; PMID 12391272, 17855349, 11522288
- MAPK3 (mitogen-activated protein kinase 3): T202 up; Y204 up; PMID 12391272, 17855349
- VASP (vasodilator stimulated phosphoprotein): S157 up; PMID 17855349, 25759389

Signature: EPINEPHRINE
